# YY2 (DataSet_01_19)

Organism: Homo sapiens
Source: KnockTF
Method: differential expression after knockdown or knockout of a transcription factor or cofactor; direction is not given

Most changed genes, in the source's order (500):
CDC14C, P4HA3, PRKAR2B, H1-4, MYH1, LOC253573, LAMP3, C7orf57, PXDNL, LOC100132891, NECAB1, MEOX2, UGT2B4, SIAH3, HSF5, ENPP6, OR2L13, IQCF2, PCP4, MYH3, C1QTNF12, CALML6, LINC01555, LINC01553, SLC17A8,
TRHDE, TECRL, PLCZ1, SIRPB2, RPRML, FAM111B, H1-9P, RAB40A, GALR3, TSPAN8, OIT3, IL22RA2, PLEKHG7, BPESC1, ZNF90, LUM, DLX5, STAP1, AICDA, MACROH2A2, TRARG1, RFX6, CPN2, PDCL2, UCP1,
FLJ16779, H3-3A, PRR18, PDZD9, TCF15, ZNF749, UBE2QL1, IYD, TXNIP, GBP5, FCRLB, KIAA1614, SPMIP2, AKAP5, TTC29, GPR25, PSG2, SEMG2, FAM187B, GIMAP4, KRT15, HMCN1, KRT33B, CCDC3, LOC148696,
CDRT15L2, BANF2, ZNF423, CBLIF, CDH12, LOC285419, ADRA2A, GLTPD2, VIP, ARL9, RAB9B, CCL16, IMPG1, KIAA0408, DSG1, AOX2P, NKX6-2, BEX2, GIMAP7, SLC7A10, PVALB, MRGPRX2, LHX1, IGSF21, EEF2KMT,
CCL23, IFI44L, MIR646HG, NCKAP5, GIMAP2, CLIC3, LOXL1, WNT1, NEUROD6, CALHM4, LOC100129917, ZNF382, MAST1, PI3, CXorf58, SPINK6, RAB25, ANGPTL7, APOC1, ZNF732, SLC12A8, ENTREP2, AKNA, P2RY6, IQUB,
IL27, ASCL2, HOXA2, LILRB1, BNIPL, LIAS, KIF7, SCG3, PPY2P, KAAG1, COL6A3, CRISP3, CA10, COXFA4L3, ANP32D, FIMP1, GPIHBP1, SDR9C7, CFAP90, XKR4, NSUN7, MINAR1, LDHAL6A, GPR22, CREG2,
FNDC7, WFDC5, CYP4F12, S100A9, BFSP2, STAG3L3, TNFRSF1B, FMO1, EGFEM1P, RHOH, ID2B, ANO3, RPE65, KANK3, CREB3L3, WFIKKN1, MVD, SLITRK2, SPINK7, TSSK1B, LOC100294362, DNMT3L, CARMIL3, GIMAP6, U2AF1L4,
LOC401052, ANGPT4, ZNF750, YJEFN3, UGT1A1, H3C8, C8orf48, SEL1L2, ANKRD45, EPCAM, ARSI, GPR87, FSIP1, IPO11, KMT5C, ESPN, IL17RE, LIM2, PDYN, TPH2, POU6F2, KIF21B, IFNK, CYP1A1, RASGRP1,
ADIPOQ, LY6D, HDX, PCSK1, DIRC1, NHSL2, ZCCHC13, NOP53, IGSF9, RASGEF1B, MOGAT3, CLCA1, RDH12, INSM1, KBTBD11, PSCA, LTC4S, ZPBP2, SERPING1, CCL1, RNASE2CP, PTPRCAP, SLC25A29, FLT3LG, CRX,
TMEM130, SPINK4, ACSM2A, GSDMD, OR1D5, WBP2NL, DPY19L1P1, SSTR1, GJA8, DPAGT1, SLC25A31, ARHGEF6, TEC, AHSG, GCGR, WFDC6, DPPA4, B3GNT3, TMEM102, NRP1, S1PR1, FLG2, LOC401463, KRTAP3-3, C1orf94,
TPRG1, CACNA1B, SNCB, ZNF649, NTF3, PLCD1, CCL7, ZBBX, ZPBP, MGC27382, PROK2, CHRNB4, SYDE2, AMIGO2, RNASE1, ERC2, ANKRD31, MMP17, PCK1, BCL2A1, ADGRD1, LY96, PRRX2, REDIC1, GPR19,
MXRA5, ZNF324, OR8G1, AKR1E2, FCGR2A, FGF10, ZNF23, C20orf96, AKR1D1, COX8C, FSTL5, FAM110B, ASPDH, CHAT, LOC286367, PACSIN1, KRT14, H2BC3, HAS2, PDZK1, FMO4, CDC42EP5, GJB1, SERPINA6, KRT83,
SLC13A2, INE1, NOMO3, PPIEL, PRSS8, GJB5, MTA2, RSPO3, MMP20, AGRP, CHI3L1, OCA2, IL23A, RRN3P2, GKN1, RSPH1, PRKCD, HNF4G, LOC286083, INSYN2A, LOC100129935, DPPA2, LFNG, FAM167A-AS1, JCHAIN,
CABP2, LOC647323, EMILIN3, PIWIL4, TMEM132C, MIR622, HSD17B2, GALR1, CPA1, LOC728024, WT1, KCNK12, FBXW4P1, NLRP10, ZNF134, ZNF781, FLJ12825, ODAM, PF4V1, TREM2, IL12RB2, KRTAP3-2, TDH, KRT72, PRSS54,
GNRH1, SYN3, DCDC2, ZNF549, PTH2R, ARL14, KCNJ11, DOCK2, POLL, FAM124B, ITPKA, PTPRJ, C3orf36, CPLX2, GNAT3, LILRB2, ESX1, THSD7B, TYRP1, SNX31, MEPE, DDR2, CA8, KRT16, UCN,
SLC8A3, CLIP2, AVPR1B, EFS, SALL2, SYCP3, DCDC2B, LRFN2, ARRDC3, SERPINE1, ANXA13, IGSF6, CAND2, C11orf86, SERPINA10, ADH1C, RBP3, GPR183, LVRN, SEPTIN1, TEX56P, RNF175, MXI1, SCGB1A1, CFH,
NPVF, B3GALNT1, FSIP2, ELAPOR1, AKR1C4, LYPD3, OR10A3, SLC22A1, DDX25, RAB4B, FXYD1, NMUR1, NLRP7, NSG2, LOC285593, IL7R, RNF157, CRTAM, CCDC83, COL6A5, TRIB3, ITGA5, OXT, TFF2, SRGAP2,
SLC22A6, RAG2, CORO1A, CORO2B, ZNF470, TCL1B, KLRC3, HLF, CBFA2T3, CCR8, IL17A, GFAP, RETN, LINC01551, FAM9C, HPSE2, H1-1, EPHX2, GPC6, DNAL4, TREM1, UNC13A, DNAH2, PDZRN3, HP,
CXCL13, TBX1, KCNQ1, SEMG1, SERPIND1, SRPK3, ASZ1, OLIG2, TMEM250, PCDHGB8P, ZSCAN10, OR11A1, CDK5R2, VTCN1, NME7, FSCB, TREML2, LRRC18, PNLIPRP2, FAM131B, LINC01816, BEND5, PPP1R16B, TEDC2, C11orf65,
APOD, IL4I1, SLC5A4, MICAL1, SPP2, PTGER2, SERPINB5, RTP4, GJA1, DEFB129, ATCAY, CEND1, PKHD1L1, EVI2B, BTNL2, IHH, MIXL1, PCDHGA4, TRPV4, HMX2, GNPDA1, GBP3, CPA4, SLITRK3, EIF4E3
